Organism: Rattus norvegicus
Source: Enrichr library DrugMatrix
Set type: genes differentially expressed in rat or human cells and tissues after a compound
Resource: https://ntp.niehs.nih.gov/drugmatrix/

Up-regulated or higher (305):
Abcb10, Acbd6, Acp5, Acsl4, Acta2, Adgre5, Adra1b, Adrm1, Akr1b1, Alad, Alas2, Alox15, Alox5ap, Als2cl, Amfr, Anp32e, Ap2m1, Apeh, Apoe, Araf, Arf5, Asns, Atg101, Atp5mc2, Atp5mc3,
Atp5pb, Atp6v1c1, Atp6v1h, Aurkb, Bag6, Bloc1s2, Bms1, Bnip3l, Brd2, Bri3, Btf3, C1qa, C1qc, C5ar1, Canx, Cavin2, Cbln2, Ccna2, Cd36, Cd63, Cdc42, Cdk1, Cenpt, Ckap5, Clk3,
Clns1a, Clybl, Cnppd1, Coa5, Col9a2, Comp, Comt, Cops9, Copz1, Cpne3, Creg1, Csde1, Ctbp1, Ctss, Cyb5a, Cyp1a1, Daam1, Dctpp1, Ddx27, Deaf1, Degs1, Dek, Dennd4b, Dhrs11, Dlgap5,
Dnase1l3, Echdc2, Eif4e2, Erp29, Exoc3l4, Ezh1, F5, Fancd2, Fcf1, Fcna, Fermt3, Flna, Fnbp4, Fzd5, Gabrp, Gadd45a, Gapvd1, Gars1, Gata1, Gda, Gga3, Git2, Gpx3, Gstp1, Gstt3,
Gtf2b, Gtpbp2, Gypc, H1f0, Hacd2, Hapln1, Hbs1l, Hck, Hectd1, Hemgn, Hmgb2, Hmox1, Hspa5, Icam2, Idh3g, Ifit1, Ifrd2, Igfbp5, Iqgap3, Isca2, Itm2c, Kansl1l, Kansl2, Katnbl1, Kcnn4,
Kel, Kif18b, Klf7, Pnp, Kmt2b, Kmt5c, Kntc1, Lage3, Lamp1, Lamtor1, Lars1, Lbr, Ldha, Lgals3bp, LOC100912041, LOC366772, LOC685548, Lrba, Lsm8, Lsp1, Lzts2, Macroh2a1, Map3k12, Map4k2, Mapk1,
Mdc1, Memo1, Mgat3, Minpp1, Mpst, Mrfap1, Mrpl17, Mrps5, Mxd3, Mybl2, Myo1g, Nap1l4, Ncln, Ndufs7, Nme1, Npc2, Npm1, Ntaq1, Numa1, Nup37, Nup88, Or7a38e, P2rx2, Papss1, Parl,
Paxip1, Pbx3, Pcna, Pgam1, Pgls, Pip4k2a, Pkd2, Plrg1, Pnrc2, Pola2, Ppa1, Ppm1b, Ppp1cc, Ppp1r18, Ppp1r9b, Ppp3ca, Prc1, Prdx2, Prkag1, Prr13, Psma1, Psma6, Psmb3, Psmb7, Psmc1,
Psmd11, Psmd13, Psmd3, Psmd4, Psme1, Psmg1, Ptpa, Ptpn7, Ptprj, Pttg1ip, Puf60, Pum1, Rab11a, Rab11b, Rab8b, Rasa3, Rfwd3, RGD1561181, RGD1563521, RGD1564906, Rgs19, Rheb, Rhog, Rmnd5a, Rnf19a,
Rpl12, Rpl6, Rps19, Rraga, RT1-Da, S100a9, Sart3, Sec22b, Selenbp1, Selenop, Serp1, Sert1, Sft2d1, Sh2b1, Slc25a21, Slc3a2, Slc48a1, Slc7a1, Slc7a7, Smad5, Smc3, Snrpa, Snx3, Snx5, Spc25,
Srd5a3, Srgn, Srsf11, Srsf5, Stmp1, Sub1, Supt16h, Syk, Taldo1, Tfdp1, Tgfbr1, Tjap1, Tln1, Tmem14c, Tmem222, Tmem256, Tmpo, Tnrc6b, Tor1aip1, Tprg1l, Tram1, Trim28, Triobp, Trip13, Tspan8,
Tubb4b, Tubb5, Txn1, Txnip, Tyrobp, Ube2b, Ubqln1, Ucp2, Unc119, Urah, Urod, Uso1, Usp2, Usp3, Usp38, Utp3, Vdac2, Vim, Vps29, Vps36, Wbp2, Wdr45, Xpo7, Ypel3, Ypel4,
Zfp36l2, Zfp384, Zfp746, Zfp868, Znrf1

Down-regulated or lower (295):
Orm1, Tcp11l2, Lamtor2, Os9, Dync1i2, Ube2j2, Lrg1, Fth1, Tnfsf12, Tspan3, H2ax, Dnajc9, Cks2, Arl6ip5, Jchain, Pgap6, Gripap1, Irak1, Gbe1, Ybx1, Stmn1, Nptxr, Vdac3, Popdc2, Rnaset2,
Tmed9, Use1, Hipk1, Suds3, Rps3a, Cdc50a, Zfand6, Oas1k, Dazap1, Fam111a, Mif, Nipsnap3a, Jkamp, Tpt1, RT1-DMb, Tceal8, Fam117a, Nlgn2, Ewsr1, Glod5, Rps7-ps20, Nkg7, Ndufa5, Mier1, Pon2,
Cops2, Hrg, Tsc22d4, Nfe2, Ostf1, Sfpq, Serbp1, Lyz2, Ghdc, Emc6, Rbm3, LOC690109, Glul, Gabarap, Pglyrp1, Cdh1, Dusp7, Psmc2, Plbd1, Trappc13, Hmbs, Son, Sparc, Esd, Smap2,
Eif5b-ps1, Pecr, Uqcrh, C1qbp, Csrp1, Atp5mc1, Ncapd2, Rps17, Lig4, Selenoh, Prph, Tfrc, Rab5if, Tnfsf13, Pcbp1, Furin, Prg2, Ap1s2, Sh3bgrl3, Snrpel1, Tgoln2, Eif5, Rbm10, Cdca4, Cnn2,
Fmnl3, Akt1, Tuba1b, Mmp9, Prf1, Acyp1, Syvn1, Mxd4, Arf4, Jak3, Adora3, Hnrnpm, Irf7, Ptpn6, Cnp, Serpina3m, Cdk11bl1, Arhgap45, Wdr1, Tardbp, Myh9, Lcp1, Pld2, Dnaja2, Rpia,
Prpf38b, Cr1l, Hal, Inhbe, Rsad2, Snrpb, Atp5f1c, Cib1, Hmgb1, Top1, Lyl1, Coxfa4l3, Rnpc3, Zranb3, Mrpl32, Hypk, Tacr1, Zfp36l1, Ptpn11, Ccl6, Rbbp7, B3GNT1, Calm2, Cstb, Lcn2,
Fcmr, Slc30a9, Usp33, Dnmt1, Mrps23, Ran, Sdcbp, LOC120102456, Rps8, Hmgn1, Tacc3, Fbxw5, Tomm22, Tagln2, Rbm8a, Kdelr2, Arpc1b, Cic, Adsl, Cd74, Xpo1, Nfe2l2, Uba2, Rps11, Stk38,
Ibsp, Anxa1, Arhgap21, Cma1, Pacc1, Rpsa, Snrnp27, Eif4a1, Ldhal1, Cox7b, Rfc1, Chchd3, Tmod3, Tmcc2, Akap17a, Arl8b, Brd7, Kcna2, Vps51, Gmfg, Arrb2, Psmb4, Arhgdib, Rps20, Nme2,
Sdf2l1, Ywhah, Snw1, Baat, Usp14, Cox5a, Pabir1, Ptpn18, Pck2, Taf11, Ndufa3, Slc40a1, Nxt1, Eef1g, Rpl32, Topbp1, Cxcl12, Rpl10, Pts, Cfl1, Mgst1, Bst1, Lgals3, Zc3h15-ps3, Tmem50a,
Mcm5, Mmp14, Ubl3, Ca2, Gspt1, Mta2, Hprt1, Rpl23, Bzw2, Ankrd13c, Isca1, Limd2, Mthfd2, Gsta2, Auh, Rpl29, Mki67, Vsir, Eef1b2, Pik3cd, Mdh2, Hspe1, Dhrs1, Calm3, Cd37,
Copb2, Arl5c, Brox, Stt3b, Itgb1, Eif4g2, Dstn, Tmed2, Brk1, Ybx3, Eif4e, Vrk3, Eef2, Atp5mf, Nek9, Stard7, Selenof, Hnrnpk, Prelid1, HIAT1, Gclm, Tfam, Abhd8, Cltc, Zfp638,
Npy, Atp5f1a, Rps15, Bpgm, Clta, H2az2, Serf2, Rnasek, Rbm39, Raly, Msl1, Slpi, Hmga2, Adprs, Bcap31, Mrpl21, Col1a1, Fam120a, Plac8, Ppp1cb

Gene set: Altretamine-13 mg/kg in Corn Oil-Rat-Bone marrow-3d
